# BRD-K44446302

Organism: Homo sapiens
Source: Harmonizome dataset LINCS L1000 CMAP Chemical Perturbation Consensus Signatures
Set type: small molecule perturbation
Association: gene-small molecule associations by differential expression of gene following small molecule perturbation
Measurement: gene expression by L1000 assay

Increased expression (9):
- IDE (insulin degrading enzyme)
- CD36 (CD36 molecule (CD36 blood group))
- CAV3 (caveolin 3)
- ITIH4 (inter-alpha-trypsin inhibitor heavy chain 4)
- AMPD1 (adenosine monophosphate deaminase 1)
- EPB41L5 (erythrocyte membrane protein band 4.1 like 5)
- TM2D3 (TM2 domain containing 3)
- MYOM2 (myomesin 2)
- STK10 (serine/threonine kinase 10)

Decreased expression (7):
RNF167, CDK18, MTMR2, ASAP2, POLR2I, RBM17, SRC
